# CPC006 HA1E 24H-BRD-K68548958-20.0

Organism: Homo sapiens
Source: Enrichr library LINCS L1000 Chem Pert
Set type: genes differentially expressed after treatment with a drug or compound
Resource: https://clue.io/

Up-regulated or higher (287):
KLK3, SERPINA6, JAK3, ABCA1, NPY, IER3, MELK, ATP2B2, SYTL2, DICER1, NPEPL1, DDX31, FAM234B, CPOX, OTOF, ENDOU, HDAC6, ABI2, CD93, ITM2B, RPA1, CALU, TAF4, PDLIM4, RFC5,
NRXN3, OGFOD1, CEP104, PODNL1, FN1, ITGB3, KDM4A, MTMR4, LYST, INHBE, CD44, KERA, ABAT, PTPRF, PLCB3, LDLRAP1, KHDRBS1, LAMA1, BSPRY, UBAP2L, PTMA, HTR3A, AQP1, ARSD, SFN,
HAVCR1, NRXN2, MAP4, NPAS1, VAMP2, ATP2B3, VAMP4, ZNF586, HUNK, ARHGAP33, IL12A, FNBP1, ATP5MJ, ZWINT, FBXO9, CFH, KLHL26, MPP3, IL17RC, UBE2C, SERPINB13, FGFR3, PATJ, IGSF9B, HSPH1,
REEP4, SUMO2, KIF18B, TGM2, AFF1, NBR1, KRT16, EPHX2, OLFML2B, HEMK1, INVS, LILRA2, MT1G, IPO7, APEH, RNF34, KPNB1, ALDH3A1, NREP, A4GALT, ZBTB24, FERMT2, HLA-DRA, UTP14A, OR7C1,
IFT81, FOXC2, NR4A3, C11orf71, SYNRG, TBC1D1, NOX1, RBM8A, CTSE, ZXDB, AMPH, ADAMTS7, LOC100508797, PPP1R7, BARX1, ITGB4, BMP4, EIF2S1, NR4A2, PRDM5, HOXB8, RAD50, TCF12, KCND3, IKZF1,
PGGT1B, SLC30A3, TMEM230, TJAP1, TCP10L3, TAOK1, ITPK1, IFIT2, PRC1, ABCA2, CAST, RPL18, NR4A1, LIMCH1, NABP1, TLL2, PGAM1, CCR9, PRAMEF11, CCDC59, CDC14B, BTF3P11, PMEPA1, GTF2E2, ABHD6,
NPTX1, SMYD3, MTMR7, POU4F2, DCSTAMP, CA12, DTNA, IQCH, MLNR, ZXDC, GAL, AOX1, ENPP1, PNMA2, SIGLEC8, ABCD3, MACF1, ACAA2, AKAP8L, ZNF365, IGFBP1, PKLR, ADCYAP1, PRPF18, ZFAND5,
RREB1, MCFD2, EPAS1, PFDN6, TRPM3, WFDC8, PPP2R3B, TRAM2, TFAP2A, PPP3CA, KCNA2, TAPBPL, DPM2, SFI1, REEP5, PTK2B, GAPDH, HSP90B1, APMAP, IGHM, NPM1, TADA3, KCNA10, POU3F2, MDN1,
ZNF407, WNT6, IFNA16, ITGA2B, EIF1AX, CEP76, WASHC3, MAP2K2, NR2E3, NPTN, TBC1D9, KIAA0319, CPD, CYTH1, CD4, AURKA, DTNB, CA4, CRYGB, LMO4, PTPRC, EED, GPR22, NPAS2, PSG3,
CLIP1, EFCAB11, UCP3, MAB21L1, PPP2R5C, EN1, RASA3, IDS, IL16, LOC145678, PRCP, BRD3OS, ZNF492, LAMP2, AHCYL2, MPZL1, COCH, ALG12, MTERF4, HSPG2, FGF14, CLCNKB, GUCA1A, NPHP4, PHGDH,
PBX1, H2BC8, SULT1E1, DVL1, AP1S1, PLXNB2, KRT19P2, IMPG2, PPP2R5B, ZNF783, SUV39H1, PNP, IL25, ITCH, NCR3, ANKRD10, LRTM1, KHSRP, TM4SF1, LILRB3, FKBP1A, TAF6, OR7A5, CAPG, KCNQ2,
FZD8, CPNE6, PPP1CA, MEIS3P1, FECH, ARHGAP35, TIMP3, LHX1, LOXL2, LOX, TCTN3, HUS1

Down-regulated or lower (200):
SLC35B1, ADCY2, TJP1, PRKACA, CEP97, CLINT1, DUSP22, DHX29, NT5DC2, BFAR, CALM3, FAM163A, MIR9-1HG, GOLPH3L, PVRIG, ODAD2, ASIC3, GZMK, ASGR2, CACYBP, CROCC, DNAH3, KDSR, ALDH3B1, USP14,
DHRS2, BIRC2, DOK4, ADGRF5, CD40, AP3D1, TSPAN3, CHST10, ANK3, CMA1, EIF3M, NFKB2, EMC9, PPP1R17, CD4, AKAP10, MPC1, CDS2, BCHE, DCK, PRR5, CALM1, TIGAR, DIAPH2-AS1, EVA1B,
COPB2, TLE1, ALDH6A1, ESS2, THAP11, LYRM1, FLT1, ARHGEF2, HDAC2, CDK19, PHKG2, SKP1, ILRUN, ARMC9, CLDN18, CDC34, CDX4, ITGAE, BLOC1S1, CD300A, BABAM2, EPS8L2, GRB10, HOMER3, EGOT,
ARHGAP35, ST3GAL5, BID, CTNND1, RAB27A, ADCY3, FGFR1, DDR1, C9, CCL18, CDC25A, ATOX1, H2BC8, MAP3K4, SLC2A6, WIPI1, GUK1, RFNG, PLA2G15, DOCK9, HEBP1, CYB5B, ARPP19, CMAHP, UBE3C,
DSCR4, SESN1, CCR10, AHCYL1, APOC4, TNFRSF21, DYNLL1, ZMYM2, EXOC7, CHUK, DDX17, CYB5R4, EGFR, RPP38, TARBP1, NUP133, ELAVL4, APOOL, HPRT1, REX1BD, DHRS12, PACSIN3, ATF7IP, EDDM3B, TMEM259,
ELK1, CD164, GPATCH8, AKT3, GAB2, GNL3L, FNDC4, CD28, AP4E1, BLNK, GNA11, ASAP3, RAP1GAP, AKAP1, CAMKK2, FKBP4, DHX34, ATXN7L1, GALR3, APBB2, CCNA1, DNAJC9, COLGALT2, ESPL1, GET1,
HACD3, AKR1C1, CADM4, BUB1, ASCC3, PSME1, CACTIN, FXR1, EXT2, CRYAB, CTTN, ANPEP, ELOVL6, DNM3, DOK2, PSMD9, BCL7B, C2, ATP6V0A2, CYP1A1, C14orf93, HDGFL3, H2AX, DLK2, CPS1,
GRN, ABHD5, AIMP2, F3, APC2, ACTB, MNAT1, DBH, QTMAN, CPS1-IT1, CDK2, FBXW10B, KIT, CARD10, RFX5, SDHAF3, PTPRK, ATP8A1, EPRS1, SUGCT, NIBAN1, HESX1, DAG1, ACVR1, CLEC4M
